# GSE101239 3 V 0 VALPROIC ACID MOUSE

Organism: Mus musculus
Source: Enrichr library RummaGEO DrugPerturbations 2025
Set type: genes differentially expressed after treatment with a drug or compound
Resource: https://rummageo.com/

Up-regulated or higher (241):
Abr, Abracl, Acvr1c, Adcy1, Add2, Adgrl2, Agap3, Akt3, Ankrd13b, Ankrd63, Arnt2, Art5, Atp1a3, Atrnl1, B4galt2, Bcl11a, Bcl7a, Bend6, Brd3, Bzw2, Cacna1h, Cacna2d2, Cacnb3, Cacng3, Camsap1,
Cbln2, Cd24a, Cdh12, Cdh8, Cdh9, Cdk5r1, Celf2, Cfap157, Chd3, Chrna3, Clip2, Clmp, Cntn2, Cntnap3, Crmp1, Csrnp2, Csrnp3, Ctnna2, Cux1, Cux2, Cxadr, Cyria, Cyth2, Dab1, Dab2ip,
Dbn1, Dclk3, Dcx, Dio3, Dlgap4, Dlk1, Dmrt2, Dpf1, Dpy19l1, Dpysl3, Dpysl5, Drd1, Dync1i1, Efnb2, Ehmt2, Eif4a1, Elavl3, Entpd3, Epha3, Epha5, Epha6, Evl, Ezh2, Fat4, Faxc,
Fbxl19, Fgfr4, Flrt2, Fnbp1l, Foxg1, Fst, FTL, Gcg, Gng2, Gng3, Gpr21, Gpr26, Gpr85, Grip1, Hcn4, Hcrtr2, Hivep2, Hmgcr, Hmgcs1, Hs3st2, Hs6st2, Hs6st3, Htr2a, Htr6, Ina,
Isl1, Islr2, Itprid1, Jph4, Jpt1, Kcnq2, Khdrbs3, KIAA0930, Kidins220, Kif26a, Kif2a, Kirrel3, Kras, L1cam, Lck, Lhx6, Lhx8, Limch1, Lin28b, Lmnb1, Mab21l1, Maged1, Magel2, Map1b, Map2k6,
Mapk8ip2, Mapt, Mef2c, Meis2, Mex3a, Misp, Mn1, Mpp2, Mpped1, Mpped2, Myh10, Myt1l, Nav3, Nbea, Nell2, Neurod2, Neurod6, Ngfr, Nin, Nkx2-3, Nol4l, Nos1, Npy2r, Nrep, Nsg1,
Nsg2, Nudt4, Nxph2, Nyap1, Olfm4, Otof, Panx1, Pdzd4, Phf21b, Pik3r3, Plagl1, Plxna1, Plxna2, Plxna4, Pnoc, Pou3f2, Pou3f3, Ppm1e, Ppp2r2b, Prdm12, Prkar2b, Rab3c, Rabgap1l, Rai14, Rbm3,
Reep1, Rgmb, Cck, Rnd3, Rnf130, Robo2, Rspo3, Rtn4, Runx1t1, Ryr3, Samd14, Sbk1, Scrt1, Scube1, Sec16b, Selenoi, Sertm2, Sh3gl2, Shkbp1, Six3, Slc26a7, Slc27a2, Slc29a4, Slc3a1, Slc4a11,
Smarcc2, Smarcd3, Sorl1, Sox11, Spock1, Sptbn2, Srgap1, Ssbp2, Ssbp3, Sst, St8sia2, Stac, Stmn2, Tbc1d16, Tenm4, Tfap2d, Tiam2, Timm8a1, Tmem108, Tmem229b, Tomt, TP53BP2, Trhde, Trhr, Trib2,
Trim35, Trim67, Tubb3, Ube2ql1, VENTX, Vit, Vldlr, Vwc2l, Wbp1, Wdr47, Wdr6, Wiz, Ywhag, Ywhaz, Zfp462, Zswim4

Down-regulated or lower (694):
Aldh1a2, Rcan3, Jcad, Tcf7l2, Vcl, Gm2a, Vstm4, Maml2, Csdc2, Pals1, Lhfpl2, Snx8, Tcf19, Kbtbd11, Tnfrsf1a, Emid1, Cln3, Nodal, Chpt1, Prkcb, Folh1, Kif6, Qng1, Eogt, Bhlhe41,
Tmod1, Ntrk2, Sema3g, Mbp, Jag1, Tmem132d, Antkmt, Arap1, Kndc1, Dock8, Gucy2f, Mro, Myadm, Trim17, Axl, Rhob, Jak1, Galnt10, Tgfb1, Cdk18, Zcchc24, Pdia3, Foxc1, Cobl, Caskin2,
Ier2, Tslp, Jak3, Rgs4, Maoa, Unc93b1, Kcnj16, Cxcl14, Phlda1, Arid5a, Mgme1, Flt4, Lmo2, Emx2, Unc80, Lrrn1, Gaa, Neu4, Qki, Itgb5, Rasa3, Plxnb3, Adamtsl5, H6pd, Fam13c,
Zbtb46, Nova1, Jun, Sgsm1, Mmrn2, Paqr4, Slc44a1, Abhd12, Tpm1, Trpc3, Asah1, Ifit2, Tmx3, Tgfb1i1, Fam174b, Wfdc1, Ech1, Myh9, Gltp, Mbnl1, Lamb1, Rtkn, Lrig1, Tafa4, Cdkn2c,
Tob2, Akr1b1, Chst11, Iqgap1, Cav2, Igsf11, Dio2, Inppl1, Lima1, Arhgap27, Dcdc2a, Mbnl2, Rftn2, Serpine2, Acta2, Tmie, Slc27a1, Afap1l1, Zhx3, Pcdh20, Gja1, Slc9a9, Nanos1, Plekha6, Bche,
Fam3c, Plcd1, Spry2, Glce, Sash1, Hspb1, Rnf213, Kcnmb1, Tek, Slc19a3, Cpne3, Xylt1, Pla1a, Myh6, Fgfrl1, Dtna, Stt3a, Pacsin3, Fos, Cyp7b1, Rapgef3, Slc12a4, Thrb, Tgfb2, Inf2,
Septin7, Slc26a1, Myh7b, Gramd2b, Ntsr2, Scrg1, Mylk, Nfia, Ebna1bp2, Mmd2, Btd, Bcap31, Nkx2-2, Cobll1, Epn2, Oplah, Minar2, Zfp36l2, Arpc1b, Gpld1, Gpnmb, S100a3, Efs, Syt9, Matn1,
Cers5, Tm7sf3, Lgi1, Nhlh1, Adgrl4, Crtc3, Vwa8, Irx1, Col11a2, Fnbp1, Gfra2, Smoc1, P4ha1, Zeb1, Card10, Mok, Tram1, Junb, Slc6a1, Wipf1, G6pc3, Ets2, Pole4, Nr1d2, Polk,
Pnpla7, Arhgef10, Aspn, Ednra, Anxa4, P2rx1, Slc7a2, Jund, Tmco1, Zbtb4, Slc12a9, Septin8, Cdk6, Chmp2b, Sned1, Adgra2, Atp2a3, Pet117, Emc7, Olfm2, Aldh5a1, Crot, Csrp1, Ttyh2, Idua,
Itih3, Mtmr10, S100a11, Icam2, Ppm1m, Ide, Adgb, Zcchc7, Lgals8, Itgb2, Pnp, Tsen15, Sapcd2, Fosb, Ldaf1, Acan, Ednrb, Shisal2b, Zfp365, Zhx2, Xaf1, Itpripl2, Sowaha, Nrxn1, Rnase4,
Smim32, Pdlim4, Jam3, Hook3, P2rx7, Vps13a, Acsl3, Itga4, Sox9, Sirt2, Ablim2, Lpcat1, Foxq1, Sema4f, Ppard, Nfic, Plcb4, Jam2, Ppfibp1, Fa2h, Dennd2a, Ntn1, Ss18, Plcb3, Rhoq,
Nalcn, Abcc6, Siae, Map3k7cl, Zfp36l1, Cd81, Cd34, Sema3e, Dtx3l, Nwd1, Pid1, Pcp4, Purb, Ppt2, Peak1, Per2, Cdkn2b, Egr2, Med12l, Hace1, Xdh, Ghdc, Enpep, Mmp2, Igsf10,
Htra1, Pgbd5, Lamc1, KIAA1614, Fgfr1, Chd7, Rasgrp3, Pcdh15, Rab33b, Gramd1c, Stat3, Kcna2, Scamp2, Myct1, Loxl3, Timp4, Dock9, Zfp367, Casq2, Cnn2, Htra3, Itsn2, Cysltr2, Def6, Daam2,
Pxmp4, Extl2, Serinc3, Arap3, M6pr, Abca1, Btbd17, Prrg1, Rgs1, Kdsr, Gpm6b, Ttc12, Pkn1, Spry4, Akap7, Slc6a3, Mxra7, Tspan2, Kifc3, Gpt2, Snx1, Col4a1, Il6st, Tm9sf4, Tmed5,
Serping1, Ly6e, Kcnip3, Gatm, Samhd1, Pmel, Creld1, Stag3, P2ry2, Tom1l2, Tbx1, Zfp366, Endod1, Nr4a1, Xbp1, Col9a2, Prdx4, Wars2, A4galt, Sox18, Adam18, Efcab14, Trim25, Klf6, Rem1,
Sh3tc1, Lmbrd1, Magt1, Gjc3, Adam12, Frmd8, Rnf13, Spon1, Cpox, Ostf1, Nfatc2, Tiparp, Cdc42ep1, Susd5, Specc1, Steap3, Zfp385b, H3c13, Dock10, Ptpa, Efhd1, Rhoa, Als2cl, Slc22a4, Kank3,
Epb41l2, Pts, Rrbp1, Clmn, Tsc22d4, Rbbp9, Ramp1, Insc, Bbs9, Map3k8, Fxyd6, Arhgef6, Rpn2, Lpo, Col20a1, Dock6, Tmem215, Selenop, Elovl5, Grk3, Cplx2, Zfp488, Dele1, Smco3, Iffo1,
Gadd45b, Amigo1, Cntln, Afap1l2, Dync2li1, Atp6v0e, Plekha2, Atp10a, Cc2d2a, Tbc1d2b, Tmem132b, Retreg1, Tln2, Pck2, Fbln1, Tpp1, Col16a1, Fut9, Cryz, Gprc5b, Gldc, Gpc3, Add3, Hdac9, Kcne4,
Plppr5, Ucn, Meox1, Cd164, Caskin1, Tns1, Fgfr3, Malt1, Usp18, Omg, Zdhhc1, Tsc22d3, Sparc, Susd6, Lats2, Slc4a4, Tlr7, Comt, Esyt2, Arfip1, Bcl10, Kdm7a, Syn2, Dbx2, Sesn3,
Letm2, Qpct, Canx, Kctd4, Plekhf1, Tmem63a, Ermp1, Derl1, Itpr2, Lgals9, Cldnd1, Vxn, Bco2, Tmem106b, Lrrc1, B2m, Sox8, Grn, Man2b2, Sema3d, Tlr4, Itga9, Txndc16, Dennd1a, Nherf2,
Sema5b, Sh3bp4, Atp1b3, Npc1, Nacc2, Swap70, Myo6, Gfap, Fam174a, KIAA1755, Col27a1, Srarp, Dennd5a, Adk, Zmym1, Chrna4, Gjb6, Tmed10, Mcm6, Cd9, Plxdc2, Trpv2, Crat, Rcn1, Tmem278,
Slc40a1, Etv5, Erbb3, Enpp4, Slc1a2, Gpc5, Sdf4, Cdc42bpg, Ndrg2, Ifngr1, H1f2, Ampd3, Lrp1, Ptbp3, Plekho2, Msi2, Txnip, Asrgl1, Pdk2, Tprn, Rhog, Syde1, Fcho2, Boll, Bcan,
Pxdc1, Mfn1, Tie1, Map6d1, Slc6a9, Adam22, Arsb, Agt, Nadk2, Tmem9b, Septin2, Igdcc3, Gjb1, Hsd11b1, Lrrtm4, Hip1, Prrt1, Sema3c, Pld2, Pik3ip1, Ncald, Slitrk2, Tef, Cdh10, Cldn11,
S100a16, Sri, Pnpla2, Hip1r, Cbs, Dusp6, Klhl5, Utrn, Tbx3, Pamr1, Tmem200b, Entpd5, Slc19a1, Txndc5, Dram2, Cp, Pde8b, Sipa1, Rsu1, Trip4, Smox, Rin2, Calcoco1, Acss1, Fermt2,
Pros1, Klf3, Czib, Msrb3, Soat1, Pcgf5, Kank1, Adam15, Tlcd1, Gng12, Degs1, Appl2, Crybg3, Syne1, Stat5b, Tmem47, Dennd2b, Sgms1, Akap12, Slc6a13, Tead1, Itgav, Dll3, Plec, Etv4,
Phlpp1, Coq8a, Ltbp4, Rsad1, Dennd4b, Eva1a, Ahnak, Notch1, Gfra1, Zdhhc23, Rhoc, Arhgap5, Unc5c, Aqp4, Grid1, Tspan4, Arhgap31, Sox7, Vnn1, Neurod1, Trps1, Tjp1, Per3, Chst2, Camk1,
Mcam, Abcb9, Gpcpd1, Hdhd2, Man1c1, Ace2, Cables1, Tln1, Atl3, Asic4, Sfxn5, Arap2, Prune2, Impact, Smim3, Grm7, Hsd17b12, Des, Prox1, Tacc2, Slc38a6, Paqr8, Ghrl, Cnp, Rerg,
Apcdd1, Hapln1, Msc, Zbtb20, Slc2a1, Spata13, Srms, Brinp3, Cntn6, Hlf, Ctsf, Sebox, Myrf, Calb2, Prkd1, Bhlhe40, Sik3, Aldh7a1, Ptpre

Study: GSE101239
